Gene list: CPC006 RMGI 6H-7b-cis-10.0
Species: Homo sapiens
Database: Enrichr library LINCS L1000 Chem Pert
Set type: genes differentially expressed after treatment with a drug or compound
Resource: https://clue.io/

Up-regulated or higher (119):
RETREG2, ABR, ZNF586, FAM163A, DYNC1LI1, ESR1, CCR3, EPHX2, CDO1, CAPN10, ANKRD12, ARFGEF1, CCDC144A, BLTP1, HEBP1, PHGDH, CCDC181, CAPN9, HSPH1, FBXL12, HNRNPH2, ERG, CCNF, MYBL2, PLS1,
PKP3, TLR4, LYRM1, CGREF1, NPHS2, RAB11B, HCG4B, CBX3, GALNT1, CCHCR1, BMP7, ASGR2, CHD5, CNOT3, BBIP1, LRPAP1, DCLK1, DERA, FOXJ3, DCHS2, APOC1, ITGB4, EEF1D, GUCY1B1, POLD4,
HIGD1B, C6orf62, ACTB, HEMK1, NPHS1, BLNK, CYLD, PTK2B, CD81, GLRX, DRD1, B3GALT4, DENR, ZNF287, IGHM, ABI2, DPM3, GAPDH, ABHD5, LGI1, FLT1, CORO1A, APOE, ARHGEF3, ERAP1,
FUBP1, APOC4, CENPC, COL1A1, XK, CLN3, DICER1, BRCA2, CDKN1C, HESX1, IFI44L, ABI3BP, ATP2C1, CRTC3, HLTF, KCNH6, HADHB, CASP6, CYREN, AGK, ANP32A, CRYGA, DNAH3, RPP38, RTCB,
APEH, CRY2, RAB27A, CCDC59, EP300, HLF, EN1, NR0B2, GAR1, EBP, LOXL1, CNOT8, EZH1, CD44, CACNA1D, COL11A2, CAMK2B, GOLGB1, ATP6V0E1

Down-regulated or lower (73):
- ABHD6 (abhydrolase domain containing 6, acylglycerol lipase)
- ACSF2 (acyl-CoA synthetase family member 2)
- ANKRA2 (ankyrin repeat family A member 2)
- ARHGAP26 (Rho GTPase activating protein 26)
- ARHGAP32 (Rho GTPase activating protein 32)
- ATXN10 (ataxin 10)
- BAD (BCL2 associated agonist of cell death)
- BAHCC1 (BAH domain and coiled-coil containing 1)
- BIRC3 (baculoviral IAP repeat containing 3)
- CAND1 (cullin associated and neddylation dissociated 1)
- CAND2 (cullin associated and neddylation dissociated 2 (putative))
- CCDC30 (coiled-coil domain containing 30)
- CDH17 (cadherin 17)
- CENPS (centromere protein S)
- CLDN7 (claudin 7)
- COIL (coilin)
- COPZ2 (coat protein complex I subunit zeta 2)
- CUL9 (cullin 9)
- DCAF6 (DDB1 and CUL4 associated factor 6)
- DDB1 (damage specific DNA binding protein 1)
- DPY19L2P2 (DPY19L2 pseudogene 2)
- DTNA (dystrobrevin alpha)
- DUSP26 (dual specificity phosphatase 26)
- ECPAS (Ecm29 proteasome adaptor and scaffold)
- EIF5A (eukaryotic translation initiation factor 5A)
- ENPP1 (ectonucleotide pyrophosphatase/phosphodiesterase 1)
- EPB41L1 (erythrocyte membrane protein band 4.1 like 1)
- FAM149B1 (family with sequence similarity 149 member B1)
- FAM50A (family with sequence similarity 50 member A)
- GABRR2 (gamma-aminobutyric acid type A receptor subunit rho2)
- HAUS7 (HAUS augmin like complex subunit 7)
- HAVCR1 (hepatitis A virus cellular receptor 1)
- HCN2 (hyperpolarization activated cyclic nucleotide gated potassium and sodium channel 2)
- HEATR1 (HEAT repeat containing 1)
- HHLA1 (HHLA1 neighbor of OC90)
- IFT20 (intraflagellar transport 20)
- IGF2R (insulin like growth factor 2 receptor)
- IGFBP1 (insulin like growth factor binding protein 1)
- IGFBP2 (insulin like growth factor binding protein 2)
- IGHM (immunoglobulin heavy constant mu)
- ITFG2 (integrin alpha FG-GAP repeat containing 2)
- KIAA0319L (KIAA0319 like)
- KLRC3 (killer cell lectin like receptor C3)
- L1TD1 (LINE1 type transposase domain containing 1)
- LINC01565 (long independently transcribed non-coding RNA 1565)
- LMX1B (LIM homeobox transcription factor 1 beta)
- LPGAT1 (lysophosphatidylglycerol acyltransferase 1)
- LRP3 (LDL receptor related protein 3)
- MBOAT7 (membrane bound acylglycerophosphatidylinositol O-acyltransferase MBOAT7)
- MRPL19 (mitochondrial ribosomal protein L19)
- NPBWR2 (neuropeptides B and W receptor 2)
- NPR1 (natriuretic peptide receptor 1)
- PHKB (phosphorylase kinase regulatory subunit beta)
- PIGF (phosphatidylinositol glycan anchor biosynthesis class F)
- PPP6R1 (protein phosphatase 6 regulatory subunit 1)
- SMYD3 (SET and MYND domain containing 3)
- SNRPD1 (small nuclear ribonucleoprotein D1 polypeptide)
- STAT5B (signal transducer and activator of transcription 5B)
- TM9SF1 (transmembrane 9 superfamily member 1)
- TNPO2 (transportin 2)
- TOX (thymocyte selection associated high mobility group box)
- TPI1 (triosephosphate isomerase 1)
- TRAM2 (translocation associated membrane protein 2)
- ZNF783 (zinc finger protein 783)
- ZNF821 (zinc finger protein 821)
- ZNF83 (zinc finger protein 83)
- ZNHIT2 (zinc finger HIT-type containing 2)
- ZSCAN18 (zinc finger and SCAN domain containing 18)
- ZSCAN2 (zinc finger and SCAN domain containing 2)
- ZSCAN5A (zinc finger and SCAN domain containing 5A)
- ZSWIM1 (zinc finger SWIM-type containing 1)
- ZWILCH (zwilch kinetochore protein)
- ZWINT (ZW10 interacting kinetochore protein)
